Organism: Homo sapiens
Source: Enrichr library Diabetes Perturbations GEO 2022
Set type: genes differentially expressed in disease samples or models against controls
Resource: https://appyters.maayanlab.cloud/#/Gene_Expression_T2D_Signatures

Up-regulated or higher (152):
SAP25 PPP1R14A TTK GDPGP1 NRGN LY75-CD302 SLC5A8 BOLA2B KRTAP5-4 TSPYL6 ACE2 SLC36A3 PPARA LENG9 BICC1 CTAGE4 MTA2 EPPK1 ZNF26 SRSF6 FAM184B GAB3 OTUD7A AOC2 TPRN
GABBR2 ASPN NCALD TMEM88 TMEM158 PPM1N PIWIL1 FADS3 PADI4 CD47 LRTM1 EYA1 TNFRSF13C CNOT6L AMIGO3 SNX32 LMOD3 SLC2A4 SH3RF3 FSCN3 GPM6A OXA1L FLT1 FBXL17 PAN3
RPGRIP1 IL5RA DBN1 UNC5A RASD2 EVC MOG ATP13A4 DNASE1 HRNR SDC3 MUC5AC ACKR4 SLITRK4 VWF HCN4 SCRT2 PAQR8 SPTBN2 FOXO6 KCNH5 GLYATL2 ETNPPL HEPACAM HSPA1B
SHANK3 RGPD2 CALB2 ADCY4 SPRY3 NR6A1 TTC28 TPH1 RSPO4 RHD PAX8 SLC13A5 DOCK11 SLC2A2 CXCL14 NEGR1 STRIP2 TMED6 GPR183 SLC4A1 RNF182 CECR2 GOLGA8H TNS4 FBXL19
SIAH3 HGF GBA3 LPAR4 CNNM2 RTL1 FLVCR1 TP63 C1QTNF7 ME2 APOOL NTN5 BMPR1B RPL36A-HNRNPH2 ARHGAP9 AVPR1A PPP1R27 SOX11 BAP1 KISS1 DSEL B4GALT1 RAD54L2 LRAT LGI4
NOTCH1 TTC39C S1PR2 PARD6B COL6A3 NPIPB6 SEMA6C BTBD9 TBX4 ADAMTS3 PCDHGA10 ACVR2A IRF2BPL PSG2 GP6 MEX3D SCX SHOX PTEN P2RX3 ZNF397 KIAA0930 PCDHB1 GPR42 GATA4
RNF24 ZPR1

Down-regulated or lower (170):
CACNA1I, IDO1, CHRNA1, SLC17A6, C8G, GMIP, KRT81, ACOX2, SPP1, TRAF1, FGF18, NR1I2, F13A1, GPR3, MSMP, PTX3, NEK6, AMY1A, BRS3, DPP10, TRAF3IP3, ATP6V1G2, FGFBP1, KCNH4, CXCL10,
ASIC1, CYP2J2, IL34, HSD17B3, SGCA, CATSPER3, ROR2, TNFRSF18, CCR1, SIGLEC9, C1QTNF9B, TUBA8, RAMP3, GRID2IP, CHADL, OPCML, BFSP1, TRPM2, ANXA3, NHLH2, FCRLB, MGAM2, AMDHD1, RAB6C, IL23A,
ADRB3, SLC27A6, TMEM151B, ZNF831, MMP25, TNFRSF10C, POTEJ, CRYM, SH2D2A, MNMIP1, SLC27A2, TSHR, CDK3, HS3ST3A1, ITGBL1, RIPK3, TM4SF4, KIF26A, C1QL4, TIGD3, EPHX3, PCOLCE2, TNFSF12-TNFSF13, PCDHGB2, PARS2,
RNASE13, KRTAP2-3, MYCL, RSPH9, TIMP4, TSPO2, ZFP28, VASN, TMEM171, MB, NOXRED1, HSPA6, PKHD1L1, BCL2L2-PABPN1, SOX30, PAX3, LRRC53, JMJD7, KLF15, ADORA2A, GAPDHS, ATP2B3, RPS4Y1, SLC17A3, TMEM81,
RAC2, ITM2A, FAS, HLA-DRB4, TNNI3K, PP2D1, GZMB, GPC4, FAIM2, AK4, GLYAT, MCHR1, PRODH2, GOLGA8Q, CDC20, SOCS1, IL1RN, OVGP1, JPH4, SLC22A16, MAB21L1, TM6SF2, PCDHB3, ACTBL2, GSTT2B,
CHRNA3, S100A1, AMY2A, RPLP0, KCNA1, OR51E1, MUCL1, CIMAP1C, PNLIPRP2, E2F7, WFIKKN1, DLL1, HMOX1, ACOT4, COMMD3-BMI1, PCDHB15, NME1-NME2, EXOSC5, GUCA1B, MMEL1, NEFL, RRAD, ASIC2, S100A3, IL13RA2,
KLHL31, RPSA2, SNX31, GPR119, RBM14-RBM4, ZNF730, KRTAP5-2, RBFOX1, SERPINA1, CIB4, FCMR, KCNA3, MEGF11, OTUB2, MMP3, CKMT2, WDCP, GAL, GDF15, CELA3A

Gene list: GSE101207 NonDiabetic-vs-T2D Hs Islet
Study: GSE101207
